# M2 Microbial Fatal Graft-Versus-Host GSE134662 1

Organism: Homo sapiens
Source: Enrichr library RNAseq Automatic GEO Signatures Human
Set type: genes differentially expressed between conditions of a GEO RNA-seq study

Up-regulated or higher (250):
AC009060.1, AC013461.1, ADAMTS1, ADAMTS2, ADARB1, ADGRG6, ADGRL2, ADPRH, AEN, AGO2, AKR1B15, ALCAM, ALDH1A3, ALPK3, ALS2, ANKRD33B, ANO2, ANO6, ANXA3, APCDD1, APOD, APOL1, ARFGAP3, ARSJ, ATP11A,
BACE2, BAG3, BCL6, BMAL2, BOC, C1R, C2, CACHD1, CARD6, CASP4, CCND1, CCNQ, CD163, CD55, CDC27, CEBPB, CEBPD, CFAP97, CFB, CGREF1, CHST3, CLIC2, CLMP, CMYA5, CNTN2,
CREB3L2, CRISPLD2, CRTC3, CTPS1, CTSC, CXCL16, DDIT4, DENND2B, DESI1, DIPK2B, DIRC3, DMD, DNAH5, DOLK, DPY19L3, DPYD, DRAM1, DSE, DUSP4, DYSF, ECT2, EI24, ELMO2, EML1, ENAH,
EOGT, ERI1, EVC2, F3, FADS1, FBXL7, FCGR1A, FER, FERMT2, FGF7, FIGN, FKBP5, FRMD5, GALNT15, GALNT18, GBP1, GBP4, GLI3, GLRX, GNB4, GPR75, GRB10, GREM1, GSDME, HAND2,
HOMER1, HYAL1, HYAL2, HYCC1, IFI44, IFITM2, IFITM3, IGFBP5, IGFBP7, IGSF21, IL36R, IP6K3, IRAK3, IRS1, ITGA5, JAK2, KCNQ3, KHDRBS3, KLC2, KLF7, KLHL18, LATS2, LCN10, LILRB4, LIMS1,
LOXL3, LPGAT1, LPIN1, LRP8, LRRC32, LY6E, LYPD6B, MAP3K6, MCFD2, MEGF11, MEIS1, MID1IP1, MLKL, MMP19, MOXD1, MPP3, MRC1, MRPL3, MTCL1, MTHFD1L, MTHFD2, MX1, MXRA7, MYEOV, NCOA7,
NEXN, NIBAN1, NNMT, NRP2, NUMBL, NXPH3, OAS3, OLFM4, OSMR, PAPPA, PARP14, PARP9, PBX3, PCDH17, PECAM1, PER1, PHF19, PHLDA1, PIK3R3, PIM3, PITPNC1, PLTP, PLXNA1, POLK, PPA1,
PPIL1, PTPRU, RAB31, RAB40A, RASSF8, RBMS1, RBPMS, RDH11, RNASEH1, RNF24, RP11-313J2.1, RP11-334L9.1, RP11-382A20.3, RPS6KA2, RUSC2, RUVBL1, SAMD9L, SAMHD1, SAP30, SDC3, SEC24D, SERPING1, SETD7, SGMS1, SH3PXD2B,
SLC1A3, SLC22A17, SLC28A3, SLC43A3, SLC4A11, SLC8A1, SLCO4A1, SLFN5, SNX18, SOX5, SPART, SRF, SRGAP2, STAT1, STOM, SYT11, TAF1B, TBC1D16, TBC1D8, TBXAS1, TFPI, TGM2, THBD, THSD7A, TLR2,
TM2D2, TMED3, TMEM165, TMOD2, TMTC1, TNFRSF10A, TNS1, TRIM22, TRIM69, TRPC1, TRPC4, TSHZ3, TTLL4, TWSG1, UBASH3B, UBE2L6, UGGT2, USP13, USP31, VWF, WARS1, WWC2, XAF1, ZBTB16, ZBTB47

Down-regulated or lower (250):
ABCA10 ABCB11 ABCG2 AC233755.1 AC240274.1 ACAA1 ACAA2 ACADS ACOT8 ACOX1 ACSF2 ADAMTSL1 ADH6 ADIRF AGFG2 AIFM3 AK3 AL358113.1 ALAD ALDH18A1 ALOX12B AMACR AMT ANKH ANO10
AP3S2 APBB3 APOBEC3B AQP8 ARHGAP44 ARHGEF37 ASB13 ATF6B ATG4D AUH AVIL B3GNT8 BCAT2 BKGD BMP3 BRINP3 BSG C1orf210 C6orf136 CAMK2G CAMK2N1 CCDC183 CCNJL CD177 CD79A
CDC14A CDK20 CDK3 CDKN1B CERK CH17-60O17.7 CHAD CHP2 CIPC CLPTM1L CLYBL CNGA1 CNNM2 CNPPD1 CNTFR COL4A3 COX14 CPT1A CPT2 CRIP1 CYP27A1 CYP2B6 CYP4F12 CYP4F2 DDAH2
DGLUCY DHRS11 DNAH1 DNAH7 DNAJC4 DNASE1L3 DPP10 EDN1 EEF2K EFNA1 EIF4EBP2 ENGASE ENTREP2 EPB41L1 EPHX2 ERBB2 ERBB3 ERCC6 EXOC3 EYA2 FBXL20 FGFR2 FN3KRP FRAT2 FRG1HP
FRMD1 FSD2 GBA3 GIPC2 GLB1L2 GLI4 GLOD4 GLYCTK GPR15 GSTK1 HIGD2A HINT2 HMGCS2 HMGN5 HOXA3 HR IGHV1-69 IGLV1-44 IGLV1-47 IGLV3-1 IGLV3-25 IL6R INPP5J IP6K2 KCNJ2
KCNK5 KIFAP3 LAMTOR4 LGALS9B LRP4 LRRN2 MAGI1 MARCHF8 ME3 MEP1B METTL17 MGLL MIDEAS MPND MPPE1 MS4A1 MTARC2 NAAA NAALADL1 NDRG1 NDUFV1 NIPAL3 NIPSNAP3A NMT2 OAF
OPN3 OTUD1 OVOL2 PAQR5 PBLD PCDH20 PDK2 PHKA2 PHLPP2 PIGZ PIK3C2B PLCD1 PMM1 PPARG PPP1R3B PRAG1 PRAP1 PRKG2 PRXL2A PTGDR PUS10 PXMP2 RAB17 RCN3 RETREG2
RIMKLA RNASE2 RNF128 RNF5 RP11-1113L8.6 RP11-26J3.4 RP11-296O14.2 SEMA6A SEPSECS SLC16A1 SLC22A4 SLC22A5 SLC23A1 SLC25A20 SLC35G1 SLC36A1 SLC38A4 SLC39A5 SLC45A2 SLC51A SLC51B SLC9A3 SMAD7 SMIM14 SMIM2
SNX30 SORL1 SOWAHA SPMIP4 STAG3L3 STAP2 STBD1 STK11 STK17B STX3 SUGCT SULT1A1 SULT1A2 TBC1D27P TCP11L1 TEF TESK2 TIGD6 TLE3 TMEM141 TMEM170A TMEM171 TMEM219 TMEM236 TMEM37
TMEM65 TMEM72 TMEM94 TMT1B TNFRSF13B TRAPPC14 TRHDE TRMT2B TSHZ1 TSNARE1 TUBAL3 UCK2 UGT1A10 UGT1A3 UGT1A8 UGT1A9 ULK3 URAD VPS37B VSIG10 YBX2 YPEL3 ZBED1 ZNF575 ZNF862

Study: GSE134662
